Organism: Homo sapiens
Source: Harmonizome dataset Tahoe Therapeutics Tahoe 100M Perturbation Atlas
Set type: drug perturbation
Association: gene-drug perturbation associations by differential expression of gene following drug perturbation
Measurement: gene expression by RNA-seq

Increased expression (100):
- FTH1 (ferritin heavy chain 1)
- ERRFI1 (ERBB receptor feedback inhibitor 1)
- STC1 (stanniocalcin 1)
- ITGA2 (integrin subunit alpha 2)
- GAPDH (glyceraldehyde-3-phosphate dehydrogenase)
- MACF1 (microtubule actin crosslinking factor 1)
- NRXN3 (neurexin 3)
- TGFBI (transforming growth factor beta induced)
- CD44 (CD44 molecule (IN blood group))
- ELL2 (elongation factor for RNA polymerase II 2)
- B2M (beta-2-microglobulin)
- ZBTB20 (zinc finger and BTB domain containing 20)
- ANTXR2 (ANTXR cell adhesion molecule 2)
- HLA-A (major histocompatibility complex, class I, A)
- ALK (ALK receptor tyrosine kinase)
- NPM1 (nucleophosmin 1)
- GOLGB1 (golgin B1)
- SPTBN1 (spectrin beta, non-erythrocytic 1)
- KYNU (kynureninase)
- NDRG1 (N-myc downstream regulated 1)
- MAP4K4 (mitogen-activated protein kinase kinase kinase kinase 4)
- LRRFIP1 (LRR binding FLII interacting protein 1)
- SFTPA2 (surfactant protein A2)
- MYADM (myeloid associated differentiation marker)
- RNF145 (ring finger protein 145)
- IGFBP7 (insulin like growth factor binding protein 7)
- MT2A (metallothionein 2A)
- ASPH (aspartate beta-hydroxylase)
- PSD3 (pleckstrin and Sec7 domain containing 3)
- PTK2 (protein tyrosine kinase 2)
- PLOD2 (procollagen-lysine,2-oxoglutarate 5-dioxygenase 2)
- KMT2E (lysine methyltransferase 2E (inactive))
- TMF1 (TATA element modulatory factor 1)
- EFNA5 (ephrin A5)
- TPI1 (triosephosphate isomerase 1)
- IL6 (interleukin 6)
- RPS8 (ribosomal protein S8)
- RPS2 (ribosomal protein S2)
- PUM2 (pumilio RNA binding family member 2)
- TOP1 (DNA topoisomerase I)
- N4BP2L2 (NEDD4 binding protein 2 like 2)
- ARRDC3 (arrestin domain containing 3)
- PDIA6 (protein disulfide isomerase family A member 6)
- ZSWIM6 (zinc finger SWIM-type containing 6)
- BHLHE40 (basic helix-loop-helix family member e40)
- CAPN2 (calpain 2)
- ITPR1 (inositol 1,4,5-trisphosphate receptor type 1)
- EDIL3 (EGF like and discoidin domains 3)
- METTL15 (methyltransferase 15, mitochondrial 12S rRNA N4-cytidine)
- TTC3 (tetratricopeptide repeat domain 3)
- STK10 (serine/threonine kinase 10)
- PRKRIP1 (PRKR interacting protein 1)
- ETS1 (ETS proto-oncogene 1, transcription factor)
- WWTR1 (WW domain containing transcription regulator 1)
- DOCK1 (dedicator of cytokinesis 1)
- WNT5A (Wnt family member 5A)
- ACAP2 (ArfGAP with coiled-coil, ankyrin repeat and PH domains 2)
- LHFPL2 (LHFPL tetraspan subfamily member 2)
- CCDC14 (coiled-coil domain containing 14)
- TMEM165 (transmembrane protein 165)
- ANKRD36C (ankyrin repeat domain 36C)
- ARL6IP1 (ARL6 interacting reticulophagy regulator 1)
- ATP2C1 (ATPase secretory pathway Ca2+ transporting 1)
- CD59 (CD59 molecule (CD59 blood group))
- CA12 (carbonic anhydrase 12)
- PHLDA1 (pleckstrin homology like domain family A member 1)
- RND3 (Rho family GTPase 3)
- RABGAP1 (RAB GTPase activating protein 1)
- PARD3 (par-3 family cell polarity regulator)
- EEF2 (eukaryotic translation elongation factor 2)
- TLN1 (talin 1)
- SYNE2 (spectrin repeat containing nuclear envelope protein 2)
- PRPF40A (pre-mRNA processing factor 40A)
- PRKN (parkin RBR E3 ubiquitin protein ligase)
- EEF1A1 (eukaryotic translation elongation factor 1 alpha 1)
- PLAUR (plasminogen activator, urokinase receptor)
- TNIP1 (TNFAIP3 interacting protein 1)
- IRAK2 (interleukin 1 receptor associated kinase 2)
- PTGES2 (prostaglandin E synthase 2)
- BBS9 (Bardet-Biedl syndrome 9)
- PDXDC1 (pyridoxal dependent decarboxylase domain containing 1)
- SLC4A7 (solute carrier family 4 member 7)
- TBC1D8 (TBC1 domain family member 8)
- HUWE1 (HECT, UBA and WWE domain containing E3 ubiquitin protein ligase 1)
- PCBP2 (poly(rC) binding protein 2)
- MYL6 (myosin light chain 6)
- SLC25A37 (solute carrier family 25 member 37)
- COPA (coat protein complex I subunit alpha)
- PGM3 (phosphoglucomutase 3)
- PHF14 (PHD finger protein 14)
- KDM5C (lysine demethylase 5C)
- COG5 (component of oligomeric golgi complex 5)
- LYSMD3 (LysM domain containing 3)
- USP47 (ubiquitin specific peptidase 47)
- PTPN12 (protein tyrosine phosphatase non-receptor type 12)
- RAP1A (RAP1A, member of RAS oncogene family)
- ITGA5 (integrin subunit alpha 5)
- GLIS3 (GLIS family zinc finger 3)
- MICAL3 (microtubule associated monooxygenase, calponin and LIM domain containing 3)
- USPL1 (ubiquitin specific peptidase like 1)

Decreased expression (100):
IGFBP3, HSPA5, HLA-B, ERO1A, FN1, TMSB10, VIM, TENT5A, CALD1, COL6A3, CALU, POTEF, ROBO1, F3, SOD2, RBM39, YWHAZ, VCL, SDC4, HIBADH, AP3B1, TRIO, ABCA1, ARF4, HYCC1,
CAV1, UBE2D3, WTAP, MYH9, FUS, HLA-C, P4HB, S100A6, UBE2H, LUC7L2, HIF1A, TPT1, PRRC1, LDHA, SLC8A1, KCNMA1, BBX, ZMYND8, TRA2A, FBXO11, ANKHD1, PGK1, ACTG1, ADM, COL1A1,
POLR2A, NAMPT, KDM5B, FTL, SCD, MAP4K5, SERPINE2, CD109, PNRC1, EPS8, SLC2A1, SLC16A1, QKI, GPCPD1, GFPT1, SPAG9, MYCBP2, TUBB, UBC, NOP58, CYP1B1, ARID4B, SOCS5, PPP1CB, ABL2,
IARS1, TM9SF3, IFRD1, TPM4, LUC7L3, CAMTA1, TIMP3, WSB1, SEPTIN2, FAM20C, MATR3, SMURF2, TCF12, HPCAL1, TPD52, PKM, NRG1, RPS12, GNAS, TFPI2, PAN3, PNISR, GLIPR1, HSP90AA1, SPDYA

Gene set: Afatinib_SW 1088
Afatinib perturbation in SW 1088 cell line (Tahoe Therapeutics)
